# CPC009 PC3 24H-trichostatin a-10.0

Organism: Homo sapiens
Source: Enrichr library LINCS L1000 Chem Pert
Set type: genes differentially expressed after treatment with a drug or compound
Resource: https://clue.io/

Up-regulated or higher (90):
- A4GALT (alpha 1,4-galactosyltransferase (P1PK blood group))
- AHCYL2 (adenosylhomocysteinase like 2)
- AKAP9 (A-kinase anchoring protein 9)
- AKR1C2 (aldo-keto reductase family 1 member C2)
- ANKMY1 (ankyrin repeat and MYND domain containing 1)
- AP1S2 (adaptor related protein complex 1 subunit sigma 2)
- APMAP (adipocyte plasma membrane associated protein)
- APOE (apolipoprotein E)
- ARHGAP28 (Rho GTPase activating protein 28)
- ARID1A (AT-rich interaction domain 1A)
- ATOSB (atos homolog B)
- ATP6AP2 (ATPase H+ transporting accessory protein 2)
- ATXN1 (ataxin 1)
- BCL7C (BAF chromatin remodeling complex subunit BCL7C)
- C1QA (complement C1q A chain)
- CA12 (carbonic anhydrase 12)
- CACNA1D (calcium voltage-gated channel subunit alpha1 D)
- CACNA1F (calcium voltage-gated channel subunit alpha1 F)
- CBFA2T2 (CBFA2/RUNX1 partner transcriptional co-repressor 2)
- CCKBR (cholecystokinin B receptor)
- CCND2 (cyclin D2)
- CD40 (CD40 molecule)
- CDK10 (cyclin dependent kinase 10)
- CHRDL1 (chordin like 1)
- CLDN18 (claudin 18)
- CNMD (chondromodulin)
- COPZ2 (coat protein complex I subunit zeta 2)
- CORO1A (coronin 1A)
- CYP39A1 (cytochrome P450 family 39 subfamily A member 1)
- CYP51A1 (cytochrome P450 family 51 subfamily A member 1)
- DNMT3L (DNA methyltransferase 3 like)
- DR1 (down-regulator of transcription 1)
- DSG2 (desmoglein 2)
- DSTNP2 (DSTN pseudogene 2)
- ECEL1 (endothelin converting enzyme like 1)
- EDA (ectodysplasin A)
- EDDM3B (epididymal protein 3B)
- EMG1 (EMG1 N1-specific pseudouridine methyltransferase)
- EP400 (E1A binding protein p400)
- EPB41L1 (erythrocyte membrane protein band 4.1 like 1)
- EPS15 (epidermal growth factor receptor pathway substrate 15)
- GNB5 (G protein subunit beta 5)
- GOLGA1 (golgin A1)
- GOLGB1 (golgin B1)
- GRK6 (G protein-coupled receptor kinase 6)
- GTF2E2 (general transcription factor IIE subunit 2)
- IGHM (immunoglobulin heavy constant mu)
- ITGA2 (integrin subunit alpha 2)
- KCTD14 (potassium channel tetramerization domain containing 14)
- KIF18B (kinesin family member 18B)
- KLHL35 (kelch like family member 35)
- LAMA3 (laminin subunit alpha 3)
- LAP3 (leucine aminopeptidase 3)
- LEPR (leptin receptor)
- MAP2K2 (mitogen-activated protein kinase kinase 2)
- MCTP1 (multiple C2 and transmembrane domain containing 1)
- MEIS3P1 (Meis homeobox 3 pseudogene 1)
- MT1G (metallothionein 1G)
- MTMR7 (myotubularin related protein 7)
- NBR1 (NBR1 autophagy cargo receptor)
- NCR3 (natural cytotoxicity triggering receptor 3)
- NEU2 (neuraminidase 2)
- NOTCH1 (notch receptor 1)
- NSUN5 (NOP2/Sun RNA methyltransferase 5)
- PAGR1 (PAXIP1 associated glutamate rich protein 1)
- PIGF (phosphatidylinositol glycan anchor biosynthesis class F)
- PIN1P1 (peptidylprolyl cis/trans isomerase, NIMA-interacting 1 pseudogene 1)
- PNP (purine nucleoside phosphorylase)
- PPFIBP2 (PPFIB scaffold protein 2)
- PPIA (peptidylprolyl isomerase A)
- PRKCI (protein kinase C iota)
- PTPRC (protein tyrosine phosphatase receptor type C)
- RAB3GAP2 (RAB3 GTPase activating non-catalytic protein subunit 2)
- RASA1 (RAS p21 protein activator 1)
- SHTN1 (shootin 1)
- SLC17A7 (solute carrier family 17 member 7)
- SLC2A6 (solute carrier family 2 member 6)
- SLC5A6 (solute carrier family 5 member 6)
- SMC1A (structural maintenance of chromosomes 1A)
- SRCAP (Snf2 related CREBBP activator protein)
- TANC2 (tetratricopeptide repeat, ankyrin repeat and coiled-coil containing 2)
- TCP11L1 (t-complex 11 like 1)
- UBQLN2 (ubiquilin 2)
- UBR7 (ubiquitin protein ligase E3 component n-recognin 7)
- VCAM1 (vascular cell adhesion molecule 1)
- WASHC3 (WASH complex subunit 3)
- ZNF586 (zinc finger protein 586)
- ZNF813 (zinc finger protein 813)
- ZNF814 (zinc finger protein 814)
- ZNF816 (zinc finger protein 816)

Down-regulated or lower (126):
- MTCL1 (microtubule crosslinking factor 1)
- C9 (complement C9)
- GATA1 (GATA binding protein 1)
- MAPKAPK2 (MAPK activated protein kinase 2)
- FBLN2 (fibulin 2)
- CTAG2 (cancer/testis antigen 2)
- CDKN1C (cyclin dependent kinase inhibitor 1C)
- GLOD4 (glyoxalase domain containing 4)
- ACTR5 (actin related protein 5)
- STAT5B (signal transducer and activator of transcription 5B)
- ADGRB3 (adhesion G protein-coupled receptor B3)
- GABRP (gamma-aminobutyric acid type A receptor subunit pi)
- KYAT3 (kynurenine aminotransferase 3)
- GPR161 (G protein-coupled receptor 161)
- LSR (lipolysis stimulated lipoprotein receptor)
- FKBP1A (FKBP prolyl isomerase 1A)
- CHCHD7 (coiled-coil-helix-coiled-coil-helix domain containing 7)
- TSSK2 (testis specific serine kinase 2)
- USP7 (ubiquitin specific peptidase 7)
- C2CD2 (C2 calcium dependent domain containing 2)
- SLC25A16 (solute carrier family 25 member 16)
- DYNC2LI1 (dynein cytoplasmic 2 light intermediate chain 1)
- BLK (BLK proto-oncogene, Src family tyrosine kinase)
- DEGS1 (delta 4-desaturase, sphingolipid 1)
- C2 (complement C2)
- ELF4 (E74 like ETS transcription factor 4)
- SOCS2 (suppressor of cytokine signaling 2)
- AP1M2 (adaptor related protein complex 1 subunit mu 2)
- CYP1A1 (cytochrome P450 family 1 subfamily A member 1)
- HNRNPH2 (heterogeneous nuclear ribonucleoprotein H2)
- HCN2 (hyperpolarization activated cyclic nucleotide gated potassium and sodium channel 2)
- AKT3 (AKT serine/threonine kinase 3)
- GGA1 (golgi associated, gamma adaptin ear containing, ARF binding protein 1)
- ALDOA (aldolase, fructose-bisphosphate A)
- NIPSNAP1 (nipsnap homolog 1)
- TIMM17B (translocase of inner mitochondrial membrane 17B)
- JMJD6 (jumonji domain containing 6, arginine demethylase and lysine hydroxylase)
- GRN (granulin precursor)
- TCERG1 (transcription elongation regulator 1)
- LINC00574 (long independently transcribed non-coding RNA 574)
- ADAMTS9 (ADAM metallopeptidase with thrombospondin type 1 motif 9)
- AASDHPPT (aminoadipate-semialdehyde dehydrogenase-phosphopantetheinyl transferase)
- RUVBL1 (RuvB like AAA ATPase 1)
- HS6ST1 (heparan sulfate 6-O-sulfotransferase 1)
- EFNA4 (ephrin A4)
- CCL5 (C-C motif chemokine ligand 5)
- DUSP3 (dual specificity phosphatase 3)
- BMP7 (bone morphogenetic protein 7)
- RFX5 (regulatory factor X5)
- DCK (deoxycytidine kinase)
- ASB1 (ankyrin repeat and SOCS box containing 1)
- CHIC2 (cysteine rich hydrophobic domain 2)
- DTNB (dystrobrevin beta)
- CTNND1 (catenin delta 1)
- CREB1 (cAMP responsive element binding protein 1)
- TOP2A (DNA topoisomerase II alpha)
- CDC14B (cell division cycle 14B)
- AURKA (aurora kinase A)
- NPRL2 (NPR2 like, GATOR1 complex subunit)
- DAXX (death domain associated protein)
- FXYD7 (FXYD domain containing ion transport regulator 7)
- CRYZ (crystallin zeta)
- SUPV3L1 (Suv3 like RNA helicase)
- NALF2 (NALCN channel auxiliary factor 2)
- MYBL2 (MYB proto-oncogene like 2)
- CAPN3 (calpain 3)
- MEF2C (myocyte enhancer factor 2C)
- MYL9 (myosin light chain 9)
- MVB12B (multivesicular body subunit 12B)
- CCL19 (C-C motif chemokine ligand 19)
- LBR (lamin B receptor)
- FTSJ1 (FtsJ RNA 2'-O-methyltransferase 1)
- BMP5 (bone morphogenetic protein 5)
- FERMT2 (FERM domain containing kindlin 2)
- EPHB1 (EPH receptor B1)
- NUP133 (nucleoporin 133)
- HOOK1 (hook microtubule tethering protein 1)
- EVX1 (even-skipped homeobox 1)
- LINC01565 (long independently transcribed non-coding RNA 1565)
- KNL1 (kinetochore scaffold 1)
- COMMD8 (COMM domain containing 8)
- GFI1B (growth factor independent 1B transcriptional repressor)
- CD209 (CD209 molecule)
- OXCT1 (3-oxoacid CoA-transferase 1)
- GAPDH (glyceraldehyde-3-phosphate dehydrogenase)
- AJAP1 (adherens junctions associated protein 1)
- RBM15B (RNA binding motif protein 15B)
- DUSP4 (dual specificity phosphatase 4)
- COL10A1 (collagen type X alpha 1 chain)
- EPRS1 (glutamyl-prolyl-tRNA synthetase 1)
- DENR (density regulated re-initiation and release factor)
- DDOST (dolichyl-diphosphooligosaccharide--protein glycosyltransferase non-catalytic subunit)
- CES3 (carboxylesterase 3)
- CCL18 (C-C motif chemokine ligand 18)
- LYRM1 (LYR motif containing 1)
- ACSBG1 (acyl-CoA synthetase bubblegum family member 1)
- GORASP2 (golgi reassembly stacking protein 2)
- ABCA2 (ATP binding cassette subfamily A member 2)
- SH3BP5 (SH3 domain binding protein 5)
- FLRT2 (fibronectin leucine rich transmembrane protein 2)
- CYB561D2 (cytochrome b561 family member D2)
- CEACAM5 (CEA cell adhesion molecule 5)
- CAPNS1 (calpain small subunit 1)
- ATXN7L1 (ataxin 7 like 1)
- GPR65 (G protein-coupled receptor 65)
- ARL3 (ARF like GTPase 3)
- MACF1 (microtubule actin crosslinking factor 1)
- CLEC1B (C-type lectin domain family 1 member B)
- METRN (meteorin, glial cell differentiation regulator)
- RECK (reversion inducing cysteine rich protein with kazal motifs)
- ALOX5AP (arachidonate 5-lipoxygenase activating protein)
- CCHCR1 (coiled-coil alpha-helical rod protein 1)
- AMACR (alpha-methylacyl-CoA racemase)
- TMCO1 (transmembrane and coiled-coil domains 1)
- BBS4 (Bardet-Biedl syndrome 4)
- CD6 (CD6 molecule)
- CAPRIN1 (cell cycle associated protein 1)
- DFFB (DNA fragmentation factor subunit beta)
- LAGE3 (L antigen family member 3)
- BBIP1 (BBSome interacting protein 1)
- ATP9A (ATPase phospholipid transporting 9A)
- AKR1C1 (aldo-keto reductase family 1 member C1)
- BHLHE40 (basic helix-loop-helix family member e40)
- CACNB1 (calcium voltage-gated channel auxiliary subunit beta 1)
- ATP6V1A (ATPase H+ transporting V1 subunit A)
- ALDH9A1 (aldehyde dehydrogenase 9 family member A1)
